Gene set: BRD-K70917163_6-amino-1-[2-(3,4-dimethoxyphenyl)ethyl]-2-thioxo-2,3-dihydro-4(1H)-pyrimidinone MLS000052933-02_A549_6.0_h_10.0_um
Species: Homo sapiens
Database: Harmonizome dataset LINCS L1000 CMAP Signatures of Differentially Expressed Genes for Small Molecules
Set type: small molecule perturbation
Association: gene-small molecule associations by differential expression of gene following small molecule perturbation
Measurement: gene expression by L1000 assay

Increased expression (109):
- 1060P11.3
- AAMDC (adipogenesis associated Mth938 domain containing)
- ACAD8 (acyl-CoA dehydrogenase family member 8)
- ACOT7 (acyl-CoA thioesterase 7)
- ADA (adenosine deaminase)
- ADA2 (adenosine deaminase 2)
- ADIRF (adipogenesis regulatory factor)
- AGT (angiotensinogen)
- ALDOC (aldolase, fructose-bisphosphate C)
- ALOX5AP (arachidonate 5-lipoxygenase activating protein)
- ARHGAP29 (Rho GTPase activating protein 29)
- ASMTL (acetylserotonin O-methyltransferase like)
- ATP6V1D (ATPase H+ transporting V1 subunit D)
- BNIP3L (BCL2 interacting protein 3 like)
- BSG (basigin (Ok blood group))
- BZW2 (basic leucine zipper and W2 domains 2)
- CALM1 (calmodulin 1)
- CASP7 (caspase 7)
- CCL20 (C-C motif chemokine ligand 20)
- CCNG2 (cyclin G2)
- CD36 (CD36 molecule (CD36 blood group))
- CDKN1C (cyclin dependent kinase inhibitor 1C)
- CFB (complement factor B)
- CGA (glycoprotein hormones, alpha polypeptide)
- CITED2 (Cbp/p300 interacting transactivator with ED-rich tail 2)
- CLU (clusterin)
- CORO1A (coronin 1A)
- CTH (cystathionine gamma-lyase)
- CTR9 (CTR9 component of Paf1/RNA polymerase II complex)
- CTSA (cathepsin A)
- CXCL13 (C-X-C motif chemokine ligand 13)
- CYB5R1 (cytochrome b5 reductase 1)
- CYFIP2 (cytoplasmic FMR1 interacting protein 2)
- DCN (decorin)
- DNAJB1 (DnaJ heat shock protein family (Hsp40) member B1)
- DUSP14 (dual specificity phosphatase 14)
- EDNRB (endothelin receptor type B)
- EFHD1 (EF-hand domain family member D1)
- ENPP1 (ectonucleotide pyrophosphatase/phosphodiesterase 1)
- ENPP2 (ectonucleotide pyrophosphatase/phosphodiesterase 2)
- FAM117A (family with sequence similarity 117 member A)
- FAM234B (family with sequence similarity 234 member B)
- FOXO4 (forkhead box O4)
- G0S2 (G0/G1 switch 2)
- GABARAPL2 (GABA type A receptor associated protein like 2)
- GLS (glutaminase)
- GNAI2 (G protein subunit alpha i2)
- GNAS (GNAS complex locus)
- GPER1 (G protein-coupled estrogen receptor 1)
- GPX3 (glutathione peroxidase 3)
- GSDMB (gasdermin B)
- HBB (hemoglobin subunit beta)
- HLA-B (major histocompatibility complex, class I, B)
- HSPA1A (heat shock protein family A (Hsp70) member 1A)
- IGFBP5 (insulin like growth factor binding protein 5)
- INSIG1 (insulin induced gene 1)
- IRF7 (interferon regulatory factor 7)
- ISG15 (ISG15 ubiquitin like modifier)
- ITM2A (integral membrane protein 2A)
- JCHAIN (joining chain of multimeric IgA and IgM)
- KCTD5 (potassium channel tetramerization domain containing 5)
- LCK (LCK proto-oncogene, Src family tyrosine kinase)
- LCP1 (lymphocyte cytosolic protein 1)
- LIMA1 (LIM domain and actin binding 1)
- LPIN1 (lipin 1)
- LUM (lumican)
- MAN1A1 (mannosidase alpha class 1A member 1)
- MAOB (monoamine oxidase B)
- MAPKAPK3 (MAPK activated protein kinase 3)
- MARCHF3 (membrane associated ring-CH-type finger 3)
- MMP12 (matrix metallopeptidase 12)
- NHERF1 (NHERF family PDZ scaffold protein 1)
- NOSIP (nitric oxide synthase interacting protein)
- NPC1 (NPC intracellular cholesterol transporter 1)
- NUPR1 (nuclear protein 1, transcriptional regulator)
- OGA (O-GlcNAcase)
- OLFM1 (olfactomedin 1)
- PBXIP1 (PBX homeobox interacting protein 1)
- PLA2G15 (phospholipase A2 group XV)
- PTPN1 (protein tyrosine phosphatase non-receptor type 1)
- RAD9A (RAD9 checkpoint clamp component A)
- RARRES2 (retinoic acid receptor responder 2)
- RIMS3 (regulating synaptic membrane exocytosis 3)
- RNASE6 (ribonuclease A family member 6)
- RTN2 (reticulon 2)
- SCPEP1 (serine carboxypeptidase 1)
- SEPTIN6 (septin 6)
- SERPINB9 (serpin family B member 9)
- SERPINF1 (serpin family F member 1)
- SERPINI1 (serpin family I member 1)
- SNN (stannin)
- SPINK1 (serine peptidase inhibitor Kazal type 1)
- STAB1 (stabilin 1)
- STAR (steroidogenic acute regulatory protein)
- TM7SF2 (transmembrane 7 superfamily member 2)
- TMEM176A (transmembrane protein 176A)
- TMEM176B (transmembrane protein 176B)
- TNFSF10 (TNF superfamily member 10)
- TPST2 (tyrosylprotein sulfotransferase 2)
- TSPAN13 (tetraspanin 13)
- TSPAN31 (tetraspanin 31)
- TSPAN7 (tetraspanin 7)
- TTC39A (tetratricopeptide repeat domain 39A)
- TUBB2A (tubulin beta 2A class IIa)
- TXNIP (thioredoxin interacting protein)
- UCP2 (uncoupling protein 2)
- VAMP1 (vesicle associated membrane protein 1)
- WDTC1 (WD and tetratricopeptide repeats 1)
- WIPI1 (WD repeat domain, phosphoinositide interacting 1)

Decreased expression (115):
- ABCC1 (ATP binding cassette subfamily C member 1 (ABCC1 blood group))
- AKR1C1 (aldo-keto reductase family 1 member C1)
- AKR1C2 (aldo-keto reductase family 1 member C2)
- AKR1C3 (aldo-keto reductase family 1 member C3)
- ALCAM (activated leukocyte cell adhesion molecule)
- ALDH3A1 (aldehyde dehydrogenase 3 family member A1)
- ALDH5A1 (aldehyde dehydrogenase 5 family member A1)
- ANK3 (ankyrin 3)
- ANP32B (acidic nuclear phosphoprotein 32 family member B)
- ANXA1 (annexin A1)
- ANXA3 (annexin A3)
- AOPEP (aminopeptidase O (putative))
- ARGLU1 (arginine and glutamate rich 1)
- BTG3 (BTG anti-proliferation factor 3)
- CA12 (carbonic anhydrase 12)
- CADM1 (cell adhesion molecule 1)
- CAPN2 (calpain 2)
- CBFB (core-binding factor subunit beta)
- CBR3 (carbonyl reductase 3)
- CCL2 (C-C motif chemokine ligand 2)
- CCND1 (cyclin D1)
- CDC42 (cell division cycle 42)
- COL4A5 (collagen type IV alpha 5 chain)
- COL4A6 (collagen type IV alpha 6 chain)
- COL5A2 (collagen type V alpha 2 chain)
- CTPS1 (CTP synthase 1)
- CXCL8 (C-X-C motif chemokine ligand 8)
- CYP24A1 (cytochrome P450 family 24 subfamily A member 1)
- DDX21 (DExD-box helicase 21)
- DKK1 (dickkopf Wnt signaling pathway inhibitor 1)
- ECPAS (Ecm29 proteasome adaptor and scaffold)
- EDN1 (endothelin 1)
- EMP3 (epithelial membrane protein 3 (MAM blood group))
- ENC1 (ectodermal-neural cortex 1)
- EPN2 (epsin 2)
- EREG (epiregulin)
- EXOSC4 (exosome component 4)
- FOSL1 (FOS like 1, AP-1 transcription factor subunit)
- FSCN1 (fascin actin-bundling protein 1)
- GPX2 (glutathione peroxidase 2)
- GRWD1 (glutamate rich WD repeat containing 1)
- GSAP (gamma-secretase activating protein)
- HDGFL3 (HDGF like 3)
- HNRNPH1 (heterogeneous nuclear ribonucleoprotein H1)
- HOXA10 (homeobox A10)
- ID1 (inhibitor of DNA binding 1)
- INAVA (innate immunity activator)
- IRS1 (insulin receptor substrate 1)
- JADE2 (jade family PHD finger 2)
- KEAP1 (kelch like ECH associated protein 1)
- KRT18 (keratin 18)
- KRT7 (keratin 7)
- KYNU (kynureninase)
- LAMC1 (laminin subunit gamma 1)
- LHX2 (LIM homeobox 2)
- LYPD1 (LY6/PLAUR domain containing 1)
- MAGEA3 (MAGE family member A3)
- MAGEA6 (MAGE family member A6)
- MAP1B (microtubule associated protein 1B)
- MAPK6 (mitogen-activated protein kinase 6)
- MDK (midkine)
- MET (MET proto-oncogene, receptor tyrosine kinase)
- MLLT11 (MLLT11 transcription factor 7 cofactor)
- MSLN (mesothelin)
- NBN (nibrin)
- NETO2 (neuropilin and tolloid like 2)
- NRIP1 (nuclear receptor interacting protein 1)
- PARP2 (poly(ADP-ribose) polymerase 2)
- PDGFA (platelet derived growth factor subunit A)
- PDGFC (platelet derived growth factor C)
- PDLIM4 (PDZ and LIM domain 4)
- PFAS (phosphoribosylformylglycinamidine synthase)
- PIR (pirin)
- PLK1 (polo like kinase 1)
- PON2 (paraoxonase 2)
- PRPF4 (pre-mRNA splicing tri-snRNP complex factor PRPF4)
- PRR7 (proline rich 7, synaptic)
- PSCA (prostate stem cell antigen)
- PTPN12 (protein tyrosine phosphatase non-receptor type 12)
- PTX3 (pentraxin 3)
- QKI (QKI, KH domain containing RNA binding)
- RAD51C (RAD51 paralog C)
- RBMS1 (RNA binding motif single stranded interacting protein 1)
- RPIA (ribose 5-phosphate isomerase A)
- RRP12 (ribosomal RNA processing 12 homolog)
- RRS1 (regulator of ribosome synthesis 1)
- SALL1 (spalt like transcription factor 1)
- SCG5 (secretogranin V)
- SFRP1 (secreted frizzled related protein 1)
- SIK1 (salt inducible kinase 1)
- SINHCAF (SIN3-HDAC complex associated factor)
- SLC39A8 (solute carrier family 39 member 8)
- SLC47A1 (solute carrier family 47 member 1)
- SLC7A11 (solute carrier family 7 member 11)
- SLCO1B3 (solute carrier organic anion transporter family member 1B3)
- SMAD3 (SMAD family member 3)
- SPRR3 (small proline rich protein 3)
- SPRY2 (sprouty RTK signaling antagonist 2)
- SUV39H1 (SUV39H1 histone lysine methyltransferase)
- SYNCRIP (synaptotagmin binding cytoplasmic RNA interacting protein)
- TCERG1 (transcription elongation regulator 1)
- TFF1 (trefoil factor 1)
- TLCD3A (TLC domain containing 3A)
- TM4SF1 (transmembrane 4 L six family member 1)
- TNS3 (tensin 3)
- TSKU (tsukushi, small leucine rich proteoglycan)
- TSPAN8 (tetraspanin 8)
- TXN (thioredoxin)
- UBE2E3 (ubiquitin conjugating enzyme E2 E3)
- UCHL1 (ubiquitin C-terminal hydrolase L1)
- UPK1B (uroplakin 1B)
- VCAN (versican)
- WEE1 (WEE1 G2 checkpoint kinase)
- ZBTB20 (zinc finger and BTB domain containing 20)
- ZNF532 (zinc finger protein 532)
